CB-55-AK76_1uM
Homo sapiens, Harmonizome dataset NIBR DRUG-seq U2OS MoA Box Gene Expression Profiles

Dose=1uM, Nvs-bet-1, Bromodomain inhibitor targeting BRD2, BRD3, BRD4 (Novartis, 86294693)

Link: https://pubchem.ncbi.nlm.nih.gov/compound/86294693
Set type: drug perturbation
Association: gene-drug perturbation associations by differential expression of gene following drug perturbation
Measurement: gene expression by RNA-seq

Increased expression (229):
MT2A TIMP1 MT1E DCXR CCDC85B MT1X SLC25A21 DHRS2 TUBB4B POLR2L RPL28 LAGE3 GPX4 RPL12 PRDX1 EEF1D HMGA1 SDC4 MT1H SERTAD1 MCRIP1 PNPLA2 RNASEH2C FTL NBEAL1
TMSB10 CLPTM1L CKB SLC6A8 MFSD2B RPL36 TSTD1 MAFF MRPL13 SQSTM1 TIMM8B DYNLL2 RPS18 AKR7A2 JUND METRNL LOC112694756 RHOF FAM89B ATP6V0B FOS PLEC OAZ1 CALM1 S100A10
IER2 RPL15 DGCR6L CTSB CHST8 PDLIM4 IMPDH2 SELENOM GPX1 UBB C19orf81 RPL19 RPL8 IL18 TUBB6 CAVIN1 TXNL4A UBA52 THEM6 TPT1 AAMDC FLNC MYL12A JPT1 TAF10
TGFB1 HPCAL1 COX6A1 CCN2 RPS3 ANTKMT RPL4 RPLP1 NANS GNB1L CNFN ANXA2 HLA-A TXNIP RPS2 GAPDH CCS HSP90AA1 SF3B5 TAX1BP3 EGR2 POLR2H RPL36AL FAHD2B COTL1
SNRNP25 HSPA8 ADI1 RPSA ACAA1 MIEN1 AVPI1 SLC66A2 LRWD1 RABIF OCEL1 MYL12B TNFSF9 NAXE POLE4 STARD7 UBE2S CD44 EIF4EBP2 SYNGR2 ARRDC1 C1orf226 CHLSN TPI1 TRNP1
RACK1 NAA38 APLP2 SFTPA2 RPL7A HMOX2 EXT1 MSRB1 DGAT1 TUBG1 FAM177A1 SLC25A4 GRN RPLP2 TRIM28 SELENOO RPS15 GSTP1 GCAT NQO1 OGDH EIF1 APRT STUB1 HRNR
PLK3 VTI1B NRIP3 MAFA SMPD3 GDF11 KCTD11 VCP SPTAN1 CHGA ASMTL PAQR4 EIF4A3 NNMT RPS27 HBEGF UQCRH RPS5 ELOB GDE1 IDH2 ANKH GABRD GSTZ1 EMC9
TNFRSF12A TPPP BUD31 RPS10 CIAO1 SNRPD2 NDUFV3 PEPD COPE TACC1 METRN TBCB PGK1 MAP2K3 MED29 RPS28 SMIM29 CD81 NDFIP1 CLU HYAL2 MCL1 SOD2 TMTC1 CCDC69
ACAP3 HAGH MPG MAP1LC3B2 ANAPC16 FTH1 WDR55 TEAD4 QSOX1 RPL36A-HNRNPH2 ABCA3 TANGO2 TUSC2 GSTT2 ANAPC11 CSRP1 COX5A CNNM4 MICALL2 CARHSP1 IER3 GNAI2 NDRG1 MPC2 PRADC1
DYNLRB1 ISCA1 PTTG1IP KPNA2

Decreased expression (429):
TRIP6 KCNN4 EDN2 PDLIM1 SERPINH1 CRYAB TGFBI KRT75 AP1M2 SYTL1 HAPLN1 ID1 AMIGO2 MFAP2 LSM7 CCDC80 ID3 S100A2 PLPP2 HDGF KLK6 COL1A1 DMKN DTYMK SYTL3
POMZP3 TRPM2 TSPO TPM1 LYPD1 UNC13D CLPP TGFB1I1 CCDC9B TXNRD2 SDC1 COL16A1 TNNI3 PHF19 NUPR1 CAV1 BABAM2 SYNGR1 KRT7 C5orf46 CUTA TRIB3 DIPK1B PLP2 BAIAP2L1
ANXA8L1 CTSC HOMER3 EMP3 MED24 ACOT2 DNPH1 UQCR10 CDK4 CUEDC2 APOBEC3B TNNT1 KRT80 IGFBP5 STRA6 MINDY4 HOXC11 HSPB1 PCOLCE BABAM1 PEF1 AP1S1 TUBB NFATC1 SSC4D
GTF3C6 COMTD1 MAB21L4 FLOT1 WNT5B COMMD4 ABI3 MCM5 ADGRG1 PLK2 CREB3L1 RPS19BP1 GPRC5A CNN2 FBXO2 MED12 MRPS7 KRT81 CYB561 SUGCT CUX1 ECH1 COMT URGCP-MRPS24 CCDC88B
NF2 CNN1 PCLO MISP FZD2 ACOT1 DDB2 FIBCD1 STOML2 AGTRAP TSPAN4 MTA3 MEX3A ALKBH4 QPRT NES TIMCC MKS1 HIRIP3 MRPL30 MMP24 ZNF827 LETM2 CALB2 WNT11
ZNF404 EIF6 TNNT2 GSTM4 APOBEC3C IFITM2 GPC1 NUP62 TEAD3 SPTB COPS6 PRC1 PACSIN3 TUBA4A BMP4 PHETA2 LSR VAMP8 CXCL14 ANP32B TLE5 C11orf68 FBLN1 SCARA3 TSSC4
IFRD2 PNMA6A FOXS1 OLFML3 RP9 IDH3B EEF1A2 UFC1 TIAM2 TMSB4X CARD10 UBAP2L UBE2C SUN3 PDLIM2 AURKA FXYD6-FXYD2 MDFI CDA MOB3B TRIM16 STMN1 IRAK1 TMEM45A NOL12
LRFN4 HPS4 DDR1 TMEM121 TMEM200C PIANP ADGRE5 FBLIM1 ORAI2 MAGED1 AKIP1 NCF2 DCTN2 BIRC5 ARHGEF40 PPP1R8 LIMK1 PRR5L RARG MRPL11 LZTS2 APOLD1 ZNF358 SSRP1 ANO2
C19orf33 MTCH1 MZT2A ARSI MMP2 MUC12 DDX54 ADORA1 LY6K MVB12A NT5C PPP1R13L PTPRF IFITM3 TMEM9 VPS52 CCBE1 ACTG1 GLS2 KCNMA1 SARDH PPP1R26 HRCT1 TMEM126A KRT33B
PTPRA CHD3 KIF22 CDCA8 PPME1 PFDN1 PARP2 SMG9 PYCR1 SPRYD4 SPARC ATP5MC1 SYDE1 SLC12A7 HAX1 COMMD9 ABHD4 ITGB5 RBM14-RBM4 MRPL24 HOXA10 LONP1 NSD1 ACKR3 MCM3
CRADD ZNF32 CMTM3 SETDB1 ERBIN S100A4 SHMT2 NDUFA9 ASXL1 SENP1 SUV39H1 CAPNS1 GKN1 IRS1 MANBAL SERPINB6 ZNF395 NDUFAF8 UBL4A PDK2 PKP3 TM4SF1 ACSF3 IL32 TEAD2
RBMS2 ITPA GPX8 CEP41 FKBP9 AK5 COL8A1 RCC1L TNS3 PSMB5 LRRC41 NDUFS2 SLC7A8 TBC1D22B SENP3 UROD CCDC102A FHL2 PPARG IL7R TUBA1B LGALS3BP DCTPP1 TCF7L1 CSTB
NUDT2 SDF2L1 PRR11 PALM3 SALL2 ARL4C ARHGEF39 KCTD14 HR PDGFC ANXA6 KRT15 PCBD1 PTP4A3 PCIF1 GPATCH4 COMMD7 C1orf198 MSANTD3 NNT GDF15 KPNB1 APOL1 DDAH2 INPP5D
CTDSP1 MRPS18B MYL2 NELFCD VPS28 PARD6G SYT17 MXRA8 ESPL1 PPP1R14B NUP54 MDK DTX3 TBC1D5 MRPL23 LSM5 TLN1 CENPV INTS3 SEPTIN5 PKMYT1 LSM4 GINS2 FBXO44 KEAP1
TGM2 LAMTOR4 ATP1A4 PRDM11 HOXC9 PRMT6 L1CAM THRA MBOAT7 NECTIN2 RBP1 TPGS2 NDUFC1 SPNS1 DPYSL3 CCDC167 THY1 HOOK2 EFNA1 GAREM2 TAF11 PSRC1 TMUB2 XRCC5 ANXA11
MYL6B FCGRT GPNMB LAYN NME4 ERG28 SACK1H CAPN1 PLEKHJ1 B4GALNT4 TRAF3IP2 NLRX1 SF3B3 CNDP2 PPIE VGLL4 EDN1 MAGED4B CCL26 RGS3 NRM PRICKLE2 CTSZ RTKN ANP32A
NAT14 ANXA1 JADE1 CDT1 OCIAD2 ZMYM3 MED16 F2R SF3A1 SNUPN BLOC1S1 ENO3 PSMD7 MTHFD1L NEK6 PIP5K1A BIRC7 HOXB7 DHRS1 CGB8 MID1IP1 FES PFKM MYCBP2 NRP1
WNT6 FUCA2 NDUFS3 ANXA3
